TNFSF13
Homo sapiens, Harmonizome dataset CM4AI KOLF21J CRISPRi Gene Perturbation Atlas

tumor necrosis factor (ligand) superfamily, member 13. The protein encoded by this gene is a member of the tumor necrosis factor (TNF) ligand family. This protein is a ligand for TNFRSF17/BCMA, a member of the TNF receptor family. This protein and its receptor are both found to be important for B cell development. In vitro experiments suggested that this protein may be able to induce apoptosis through its interaction with other TNF receptor family proteins such as TNFRSF6/FAS and TNFRSF14/HVEM. Alternative splicing results in multiple transcript variants. Some transcripts that skip the last exon of the upstream gene (TNFSF12) and continue into the second exon of this gene have been identified; such read-through transcripts are contained in GeneID 407977, TNFSF12-TNFSF13. [provided by RefSeq, Oct 2010] (NCBI Entrez Gene Database, 8741)

Set type: gene perturbation
Association: gene-gene perturbation associations by differential expression of gene A following perturbation of gene B
Measurement: gene expression by RNA-seq

Increased expression (211):
UPB1, ACOT1, MYZAP, GDPD3, NTF4, HORMAD2, GFRA3, ARMCX5-GPRASP2, FAM228A, VSTM1, IL17C, LAG3, CCDC87, ABTB1, SMAD4, TBPL2, CFAP47, GPR26, PARP10, GABRA4, GPR17, DPEP2, NDST4, FOXA2, OR2A42,
ARID3C, VWA5B2, PI16, SERPINA10, CELF3, CYP2E1, FGL2, DNASE1L2, CD160, LRRD1, MYBPC3, GPR101, TMEM121, CX3CR1, PRSS36, PRG2, LCN12, RPL3L, PCDH8, TRPV5, GCKR, PAIP2B, SLC39A2, SLC39A5, CPB2,
ASB10, CES5A, CNOT6L, TNFRSF13B, CSNK2A2IP, CLDN16, DUSP8, MUSTN1, TMPRSS7, SAG, SPATA25, PRG4, PNPLA8, ZAR1L, YIPF7, ANGPTL8, SPATA31H1, CIMIP2C, NPIPA6, SMIM31, CFAP276, UBE2L5, CPLANE2, RTL5, MTRES1,
ARMC12, OOSP1, PCDHB12, IL12RB1, DNMT3L, LRRN4CL, ZNF99, TPBGL, AGTR1, LURAP1L, LILRA6, NXPE1, AMBP, IL1R1, CCR3, TPTE, NHLRC4, SCRT2, CXCL16, MSX1, LIX1, NIPA1, PDE6A, COX7B2, LRTM2,
TPPP3, EREG, CCL25, GFI1B, G0S2, PMP2, DYTN, CEACAM16, TP63, IGLL1, CAMK2B, DBX2, NUTM2F, AMER2, DAND5, CST7, CRYBA1, POF1B, P2RY13, AGXT2, PPP1R14D, AKNAD1, TDRD15, WFDC8, GOLGA6B,
WFDC1, PATE4, KLK11, CDHR5, SST, MESP1, KLHL1, SERPINB12, DQX1, LHX9, ATOH1, IRX4, FKBP1C, ZC2HC1B, KRTAP13-4, TEX29, SPDEF, CCDC89, FCER1A, SLC10A6, GOLGA8Q, HLA-DPA1, CPLX1, BFSP2, LGALS8,
SLC39A12, GPR78, OTP, GH2, ZBED2, CLEC4A, OR8B3, ZBED6, EFCC1, OR10G4, IGIP, ATP6V0D2, IL21, TSPAN19, EML5, NXT2, PEBP4, ITIH4, PLAC8, PCDHA4, PROX1, CX3CL1, WAS, KIF5A, CPNE4,
CAND1, GPR27, PPM1E, SLC16A12, CBR1, CXCL3, REXO1, PIH1D2, RFX1, MORN5, NUSAP1, FRRS1, ALG9, IRAK4, YWHAZ, BICRA, CCND2, SNAPC5, SLC60A2, SLC3A2, MOB1A, CGGBP1, G6PC3, ARRDC1, VOPP1,
TNFRSF1A, MFAP2, VPS41, FZD2, GFOD2, RAP2B, NHERF2, DNAJC24, DSEL, THUMPD2, STIP1

Decreased expression (96):
NOL4L, MFSD6L, KCNIP2, B3GALT2, PIERCE2, ZFP57, VSTM2L, B3GALT4, C5AR1, C2CD2, NUMB, ZNF175, ZNF853, ABCC8, STAG3, B3GALT5, HSD17B3, OAZ3, MYBPHL, SLC5A9, RNF39, TRIM17, ESPNL, PCDHB4, PHETA2,
KCNJ2, TMEM82, VENTX, TTC22, RGPD1, RAPSN, TTC29, IL11, SMCO3, ALDH1A2, GP1BA, INHA, CBX8, PCDHGA9, DUSP26, RLN1, FGR, RBM20, PWWP3B, LOXL4, LYSMD2, PLOD3, SOX6, ACAP1, KMT5B,
PLP2, GGCX, TRIM68, FKBP4, ZBBX, H4C13, COL18A1, DNAH1, ACOT12, DLGAP2, CLCN5, RFC4, PRRT1, MYO3B, TRPC4, PARD6G, NEBL, IFT38, EIF4E3, SYNGAP1, HINT3, NLN, KLF11, INSIG1, PID1,
BCO2, FLOT1, CHD7, SLC25A33, PARP9, DND1, SPTLC3, ST3GAL4, USE1, ETNK1, RASIP1, TMUB2, RAPGEF6, ABCC6, ZNF75A, PCMTD1, ADPRH, CCDC127, SLC25A6, UBR4, ANKRD13B
